Organism: Homo sapiens
Source: Enrichr library RNAseq Automatic GEO Signatures Human
Set type: genes differentially expressed between conditions of a GEO RNA-seq study

Up-regulated or higher (250):
ABCC5, AC141586.5, ACCS, AJAP1, AKAP8L, AMPD2, ANGPT2, ANGPTL2, ANKRD45, APBB3, ASPNAT, ATP10D, ATP13A1, ATP5IF1, BAIAP2, BFSP1, BRF2, BSN, BTG2, CALML6, CASTOR1, CCDC144BP, CCNG1, CD276, CDKN1A,
CES2, CH17-5A7.1, CH507-42P11.8, CHCHD7, CHD5, CHSY3, CNPY2, COL19A1, COL4A5, COL6A3, CPNE7, CPT1B, CRACD, CSAD, CTD-2583A14.11, CUL7, CYFIP2, DDX60L, DGKQ, DIRAS3, DLX2, DPY19L3, DPYSL2, DTNA, EBF2,
EDA2R, EDNRA, EFHB, EIF3CL, EIF4G3, ELFN2, EPAS1, EREG, ERRFI1, F2R, F2RL2, FADS1, FAM89A, FASN, FBN2, FBXL16, FBXO22, FDXR, FHL1, FLT1, FLYWCH1, FTCD, G6PD, GALNT1, GALNT17,
GAREM1, GLCCI1, GSTA4, GUCY1A2, H2AC6, H3C6, HCN2, HGD, HGF, HOXC5, HSPB6, HTR7, HTR7P1, IGF2BP1, IGF2BP3, IP6K2, ISYNA1, ITPKC, ITSN1, JAM3, L3MBTL3, LAMB1, LDB3, LGI4, LRPPRC,
LRRC73, LRRC75A, MAFB, MAGEL2, MAN1B1, MAP1A, MAP3K12, MAPRE2, MBOAT7, MDGA1, MEST, METRN, MEX3B, MLLT11, MORC2, MTURN, MYO10, NAMPTP1, NCDN, NCKAP5, NCR3LG1, NDFIP2, NDUFC2-KCTD14, NEFL, NEK10,
NOTCH3, NPAS1, NPIPB15, NPTX1, NPTXR, NPW, NTRK3, OGFOD2, OTUD3, PANO1, PAPPA, PARD6G, PCDHA6, PCDHGB5, PDCD4, PDE10A, PDE5A, PDE7B, PDZD4, PDZD7, PGAP6, PIGO, PITPNM2, PJVK, PLA2G6,
PLAG1, PLCG1, PLEKHG4B, PLEKHG5, PLPPR4, PLTP, PLXNA2, POLR1A, PPDPF, PPP1R15A, PRDM11, PRSS35, PRSS53, PTENP1, PTGER4, PTPN23, PTPRD, PTPRG, PTPRU, PTPRZ1, PXDNL, PYGB, RAB27B, RAB33B, RAP1GAP,
RARS2, RASL10B, RASSF9, RGS5, RHOB, RIPOR3, RNF141, RP11-111M22.2, RP11-176H8.1, RP11-453E17.3, RPS6KB2, S100A1, SCUBE3, SDHAP1, SEC14L5, SEC16B, SEPTIN5, SESN1, SETDB2, SIX4, SLC24A3, SLC38A6, SLC43A2, SLC4A11, SLC6A16,
SMARCD3, SNRPN, SPON2, SPRYD3, SRD5A1, ST3GAL6, STAG3L1, STARD5, STAT1, STC2, SUFU, SYN1, TACC2, TAF7L, TBC1D3P5, TBC1D7, TBX1, TCEAL9, TCIM, TET3, THBS3, THSD7A, TLCD2, TMEM52B, TMEM92,
TNFAIP8, TNFRSF10B, TNFRSF10D, TNFRSF21, TNFRSF25, TP53INP1, TRO, TRPV1, TSPAN10, TSPAN11, TSPYL2, TXNRD1, VWCE, WBP1, WDR97, XKR6, YPEL4, ZMIZ1, ZNF154, ZNF469, ZNF605, ZNF76, ZNF804A, ZNF862, ZRANB2

Down-regulated or lower (250):
ABHD3, ABHD5, AC006116.27, AC090094.1, AC093616.4, ACVRL1, ADAM12, ADAT3, ADGRD1, ALDH1B1, ANKRD35, ANKRD9, ANXA11, APBB1IP, APOL1, ARHGAP21, ARHGEF10L, ARHGEF25, ARHGEF35, ARHGEF5, ARK2N, ARL14EP, ARL6IP1, ARNT2, ARPIN-AP3S2,
ARRB2, ATP23, AXL, B3GALNT1, BCAR3, BCL7B, BEND7, BRD7, BUD13, C8orf88, CCDC107, CCDC136, CCDC152, CCN1, CDKN2D, CECR7, CHKB-CPT1B, CITED4, CLCF1, CLIC6, CLOCK, COMMD7, CPNE2, CPPED1, CRACR2A,
CRLF3, CTAGE8, CYB5R2, CYRIB, DDIT4L, DIMT1, DIRC3, DMAC2, DOCK2, DTX3, EBPL, ELAPOR2, EMC6, EMC9, EMP2, EOGT, ETNK2, FGF9, FHOD3, FIG4, FIGN, GALNT13, GCA, GMPR, GPSM2,
GPSM3, GRHL1, GRK6, GRTP1, GSC, GSDMD, GSTM5, GTF3A, GYPE, H1-0, H2AZ2, HEBP2, HLA-DPB1, HLA-F, HMGN4, HOGA1, HOXD1, HOXD3, HSBP1L1, IFITM2, IGFBP6, IGFBPL1, ITGB1P1, KATNA1, KCNA4,
KIF5A, KRT8P14, LCLAT1, LHPP, LIMCH1, LITAF, LRIG1, LRRC8E, LYSMD2, MACROD1, MALT1, MAP3K7CL, MBD2, MCMBP, MCUB, METRNL, MIEN1, MRPL16, MST1R, MT1M, MTARC2, MTUS1, MYCBP, MYH1, MYH2,
MZT2A, MZT2B, NAALADL1, NACAD, NAGS, NEK4, NEMP2, NHERF1, NICOL1, NINJ2, NLRC5, NR1D2, NR2F6, NTN1, OGFOD3, OLFM1, OPCML, OR2A9P, OSR2, PAK4, PARVB, PAX9, PBX3, PDE4A, PDPN,
PEPD, PFKP, PFN1, PGAM5, PGRMC1, PHETA2, PHYHD1, PKN3, PLEK2, PLPBP, PNMA8B, POC1B-GALNT4, POLR2J2, POLR2J4, PPP1R35, PRUNE2, PSMB8, PSMG2, PTPN18, PTPRB, PYGO2, RAB27A, RAB3D, RAD23B, RBL2,
RBM38, RBPMS2, RCAN2, RGN, RNASEH2B, RNF19A, RNF220, RP1-283E3.4, RP11-641D5.1, RP4-734P14.4, RP5-1022E24.6, RPS6KA2, RUNX1, SCP2, SDC1, SELENBP1, SFMBT1, SGCA, SGCD, SHMT1, SIGIRR, SKA2, SLC25A43, SLC6A20, SNIP1,
SNX7, SPCS2P4, SPMIP4, SPPL2A, ST6GALNAC5, STX2, STX8, SUCLG2, SUN2, SUSD3, SV2A, SYTL4, TAGLN2, TBC1D9B, TCAF2P1, TDRD7, THY1, TLE2, TLNRD1, TMEM106C, TMEM220, TMEM54, TMPO, TNFRSF12A, TNFRSF14,
TNFSF12, TNIP2, TRDMT1, TRIM14, TRIM7, TSEN15, UBA6, UBL4A, UCK1, UHMK1, USP43, USP6NL, VGLL3, WI2-1896O14.1, WNT2, ZBTB42, ZCCHC2, ZDHHC12, ZFAND1, ZHX1, ZNF300P1, ZNF358, ZNF703, ZNF704, ZNF90

Gene set: Evolutionary Conserved Nsl Brd4 GSE135773 1
Study: GSE135773
